# CPC013 HA1E 6H-s1249-10.0

Organism: Homo sapiens
Source: Enrichr library LINCS L1000 Chem Pert
Set type: genes differentially expressed after treatment with a drug or compound
Resource: https://clue.io/

Up-regulated or higher (120):
- ABCC6 (ATP binding cassette subfamily C member 6)
- ADCY9 (adenylate cyclase 9)
- AGER (advanced glycosylation end-product specific receptor)
- AHCYL2 (adenosylhomocysteinase like 2)
- ALOX5AP (arachidonate 5-lipoxygenase activating protein)
- ANAPC5 (anaphase promoting complex subunit 5)
- ANO10 (anoctamin 10)
- APOA1 (apolipoprotein A1)
- APOBEC3A (apolipoprotein B mRNA editing enzyme catalytic subunit 3A)
- ARHGAP19 (Rho GTPase activating protein 19)
- ARHGAP22 (Rho GTPase activating protein 22)
- ARHGAP33 (Rho GTPase activating protein 33)
- ASAP2 (ArfGAP with SH3 domain, ankyrin repeat and PH domain 2)
- ATP6V0A1 (ATPase H+ transporting V0 subunit a1)
- ATP6V0E1 (ATPase H+ transporting V0 subunit e1)
- ATXN1 (ataxin 1)
- CBLL1 (Cbl proto-oncogene like 1)
- CD164 (CD164 molecule)
- CLCNKB (chloride voltage-gated channel Kb)
- COCH (cochlin)
- COLQ (collagen like tail subunit of asymmetric acetylcholinesterase)
- CYP1A2 (cytochrome P450 family 1 subfamily A member 2)
- CYP2A7P1 (cytochrome P450 family 2 subfamily A member 7 pseudogene 1)
- DLEC1 (DLEC1 cilia and flagella associated protein)
- DPF2 (double PHD fingers 2)
- EFCAB11 (EF-hand calcium binding domain 11)
- EHD2 (EH domain containing 2)
- EID1 (EP300 interacting inhibitor of differentiation 1)
- ELSPBP1 (epididymal sperm binding protein 1)
- EPAS1 (endothelial PAS domain protein 1)
- EPS15 (epidermal growth factor receptor pathway substrate 15)
- ETF1 (eukaryotic translation termination factor 1)
- FERMT2 (FERM domain containing kindlin 2)
- GJB3 (gap junction protein beta 3)
- GNAI3 (G protein subunit alpha i3)
- GOLGA2 (golgin A2)
- HSPG2 (heparan sulfate proteoglycan 2)
- HTR3A (5-hydroxytryptamine receptor 3A)
- HUNK (hormonally up-regulated Neu-associated kinase)
- HUS1 (HUS1 checkpoint clamp component)
- HYOU1 (hypoxia up-regulated 1)
- ICAM2 (intercellular adhesion molecule 2)
- ID3 (inhibitor of DNA binding 3)
- ID4 (inhibitor of DNA binding 4)
- IER3IP1 (immediate early response 3 interacting protein 1)
- IFT81 (intraflagellar transport 81)
- IGLL1 (immunoglobulin lambda like polypeptide 1)
- IL16 (interleukin 16)
- IL22RA1 (interleukin 22 receptor subunit alpha 1)
- INHBE (inhibin subunit beta E)
- IQGAP1 (IQ motif containing GTPase activating protein 1)
- IQSEC3 (IQ motif and Sec7 domain ArfGEF 3)
- ITGA2B (integrin subunit alpha 2b)
- ITGA8 (integrin subunit alpha 8)
- ITGB4 (integrin subunit beta 4)
- ITPK1 (inositol-tetrakisphosphate 1-kinase)
- KAT8 (lysine acetyltransferase 8)
- KLHL20 (kelch like family member 20)
- KLK13 (kallikrein related peptidase 13)
- KRIT1 (KRIT1 ankyrin repeat containing)
- KRT31 (keratin 31)
- L1CAM (L1 cell adhesion molecule)
- LAMP2 (lysosome associated membrane protein 2)
- LDLRAP1 (low density lipoprotein receptor adaptor protein 1)
- LETM1 (leucine zipper and EF-hand containing transmembrane protein 1)
- LIMK2 (LIM domain kinase 2)
- LPCAT4 (lysophosphatidylcholine acyltransferase 4)
- MACO1 (macoilin 1)
- MAGOHB (mago homolog B, exon junction complex subunit)
- MAPRE3 (microtubule associated protein RP/EB family member 3)
- MGRN1 (mahogunin ring finger 1)
- MSX1 (msh homeobox 1)
- NABP2 (nucleic acid binding protein 2)
- NFIB (nuclear factor I B)
- NOX4 (NADPH oxidase 4)
- NPAS2 (neuronal PAS domain protein 2)
- NPEPL1 (aminopeptidase like 1)
- NPHS1 (NPHS1 adhesion molecule, nephrin)
- NPM1 (nucleophosmin 1)
- NPM3 (nucleophosmin/nucleoplasmin 3)
- NPY (neuropeptide Y)
- NR4A3 (nuclear receptor subfamily 4 group A member 3)
- NRP1 (neuropilin 1)
- NRSN2 (neurensin 2)
- NRXN3 (neurexin 3)
- NSUN6 (NOP2/Sun RNA methyltransferase 6)
- OPRM1 (opioid receptor mu 1)
- OR1D2 (olfactory receptor family 1 subfamily D member 2)
- OR2B2 (olfactory receptor family 2 subfamily B member 2)
- PDCL (phosducin like)
- PHC1 (polyhomeotic homolog 1)
- PMEPA1 (prostate transmembrane protein, androgen induced 1)
- PPFIBP2 (PPFIB scaffold protein 2)
- PPIA (peptidylprolyl isomerase A)
- PRAMEF11 (PRAME family member 11)
- PRDM5 (PR/SET domain 5)
- PRNP (prion protein (Kanno blood group))
- PRPSAP2 (phosphoribosyl pyrophosphate synthetase associated protein 2)
- PRR16 (proline rich 16)
- QKI (QKI, KH domain containing RNA binding)
- RASA1 (RAS p21 protein activator 1)
- RETSAT (retinol saturase)
- RPA1 (replication protein A1)
- RREB1 (ras responsive element binding protein 1)
- SHTN1 (shootin 1)
- SYNRG (synergin gamma)
- TAF1D (TATA-box binding protein associated factor, RNA polymerase I subunit D)
- TAF6 (TATA-box binding protein associated factor 6)
- TCF3 (transcription factor 3)
- TCP11L1 (t-complex 11 like 1)
- TDRD3 (tudor domain containing 3)
- TM4SF1 (transmembrane 4 L six family member 1)
- TM9SF1 (transmembrane 9 superfamily member 1)
- TMEM106C (transmembrane protein 106C)
- TMEM161A (transmembrane protein 161A)
- TMEM62 (transmembrane protein 62)
- WFDC8 (WAP four-disulfide core domain 8)
- XK (X-linked Kx blood group antigen, Kell and VPS13A binding protein)
- YRDC (yrdC N6-threonylcarbamoyltransferase domain containing)
- ZBTB24 (zinc finger and BTB domain containing 24)

Down-regulated or lower (127):
- ABCA2 (ATP binding cassette subfamily A member 2)
- ABCF1 (ATP binding cassette subfamily F member 1)
- ACOX3 (acyl-CoA oxidase 3, pristanoyl)
- ADAM23 (ADAM metallopeptidase domain 23)
- ADAM28 (ADAM metallopeptidase domain 28)
- ADAMTS2 (ADAM metallopeptidase with thrombospondin type 1 motif 2)
- ADCY10 (adenylate cyclase 10)
- ADCY2 (adenylate cyclase 2)
- AICDA (activation induced cytidine deaminase)
- AIMP2 (aminoacyl tRNA synthetase complex interacting multifunctional protein 2)
- ANKRD55 (ankyrin repeat domain 55)
- ANO2 (anoctamin 2)
- AP3S2 (adaptor related protein complex 3 subunit sigma 2)
- AQP1 (aquaporin 1 (Colton blood group))
- ARHGAP25 (Rho GTPase activating protein 25)
- ARID5B (AT-rich interaction domain 5B)
- ARIH2 (ariadne RBR E3 ubiquitin protein ligase 2)
- ARL3 (ARF like GTPase 3)
- ARL4D (ARF like GTPase 4D)
- B4GALT3 (beta-1,4-galactosyltransferase 3)
- BABAM2 (BRISC and BRCA1 A complex member 2)
- BAIAP3 (BAI1 associated protein 3)
- BFAR (bifunctional apoptosis regulator)
- BNIP3L (BCL2 interacting protein 3 like)
- BTC (betacellulin)
- C8A (complement C8 alpha chain)
- CARMIL1 (capping protein regulator and myosin 1 linker 1)
- CASP3 (caspase 3)
- CCN2 (cellular communication network factor 2)
- CCND3 (cyclin D3)
- CD84 (CD84 molecule)
- CD86 (CD86 molecule)
- CDC25B (cell division cycle 25B)
- CDC42BPA (CDC42 binding protein kinase alpha)
- CEACAM5 (CEA cell adhesion molecule 5)
- CEP83 (centrosomal protein 83)
- CHI3L1 (chitinase 3 like 1)
- CHIC2 (cysteine rich hydrophobic domain 2)
- CLEC4M (C-type lectin domain family 4 member M)
- CLP1 (cleavage factor polyribonucleotide kinase subunit 1)
- CNOT4 (CCR4-NOT transcription complex subunit 4)
- COL8A1 (collagen type VIII alpha 1 chain)
- COL9A2 (collagen type IX alpha 2 chain)
- COMT (catechol-O-methyltransferase)
- COPS7A (COP9 signalosome subunit 7A)
- CREBBP (CREB binding lysine acetyltransferase)
- CREBL2 (cAMP responsive element binding protein like 2)
- CROCC (ciliary rootlet coiled-coil, rootletin)
- CRYZ (crystallin zeta)
- CSTF1 (cleavage stimulation factor subunit 1)
- CTNND1 (catenin delta 1)
- CTRL (chymotrypsin like)
- CUL4B (cullin 4B)
- CYLD (CYLD lysine 63 deubiquitinase)
- CYP2A7 (cytochrome P450 family 2 subfamily A member 7)
- CYP3A5 (cytochrome P450 family 3 subfamily A member 5)
- CYP4A11 (cytochrome P450 family 4 subfamily A member 11)
- DAXX (death domain associated protein)
- DDR1 (discoidin domain receptor tyrosine kinase 1)
- DDX3X (DEAD-box helicase 3 X-linked)
- DEGS1 (delta 4-desaturase, sphingolipid 1)
- DEPDC5 (DEP domain containing 5, GATOR1 subcomplex subunit)
- DNAJA3 (DnaJ heat shock protein family (Hsp40) member A3)
- DNAJC9 (DnaJ heat shock protein family (Hsp40) member C9)
- DYNC2LI1 (dynein cytoplasmic 2 light intermediate chain 1)
- DYNLL1 (dynein light chain LC8-type 1)
- EED (embryonic ectoderm development)
- EEF1D (eukaryotic translation elongation factor 1 delta)
- EGFR (epidermal growth factor receptor)
- EIF2D (eukaryotic translation initiation factor 2D)
- ELF5 (E74 like ETS transcription factor 5)
- ESS2 (ess-2 spliceosome associated protein)
- EVA1B (eva-1 homolog B)
- EXOC3 (exocyst complex component 3)
- FBXL12 (F-box and leucine rich repeat protein 12)
- FKBP4 (FKBP prolyl isomerase 4)
- FLOT1 (flotillin 1)
- FOXG1 (forkhead box G1)
- FXYD5 (FXYD domain containing ion transport regulator 5)
- GBX2 (gastrulation brain homeobox 2)
- GNA12 (G protein subunit alpha 12)
- GNPDA1 (glucosamine-6-phosphate deaminase 1)
- GRB10 (growth factor receptor bound protein 10)
- HAMP (hepcidin antimicrobial peptide)
- HROB (homologous recombination factor with OB-fold)
- HTATSF1 (HIV-1 Tat specific factor 1)
- ICAM1 (intercellular adhesion molecule 1)
- IGSF9B (immunoglobulin superfamily member 9B)
- IKBKE (inhibitor of nuclear factor kappa B kinase subunit epsilon)
- JADE2 (jade family PHD finger 2)
- JMJD6 (jumonji domain containing 6, arginine demethylase and lysine hydroxylase)
- KLHL21 (kelch like family member 21)
- LYRM1 (LYR motif containing 1)
- MAP3K4 (mitogen-activated protein kinase kinase kinase 4)
- MAPKAPK2 (MAPK activated protein kinase 2)
- MELK (maternal embryonic leucine zipper kinase)
- METRN (meteorin, glial cell differentiation regulator)
- NGRN (neugrin, neurite outgrowth associated)
- NNT (nicotinamide nucleotide transhydrogenase)
- NOSIP (nitric oxide synthase interacting protein)
- NUS1P3 (NUS1 pseudogene 3)
- OXA1L (OXA1L mitochondrial inner membrane insertase)
- PGRMC1 (progesterone receptor membrane component 1)
- PHGDH (phosphoglycerate dehydrogenase)
- PLOD3 (procollagen-lysine,2-oxoglutarate 5-dioxygenase 3)
- PRKCQ (protein kinase C theta)
- PSMC6 (proteasome 26S subunit, ATPase 6)
- PSMD2 (proteasome 26S subunit ubiquitin receptor, non-ATPase 2)
- PSPH (phosphoserine phosphatase)
- PTK2B (protein tyrosine kinase 2 beta)
- QTMAN (queuosine-tRNA mannosyltransferase)
- RECK (reversion inducing cysteine rich protein with kazal motifs)
- RHOV (ras homolog family member V)
- SH3BP5 (SH3 domain binding protein 5)
- SLC25A14 (solute carrier family 25 member 14)
- SORBS3 (sorbin and SH3 domain containing 3)
- SQOR (sulfide quinone oxidoreductase)
- STAT3 (signal transducer and activator of transcription 3)
- STAT5B (signal transducer and activator of transcription 5B)
- TBC1D9B (TBC1 domain family member 9B)
- TCERG1 (transcription elongation regulator 1)
- TFDP1 (transcription factor Dp-1)
- TIMP2 (TIMP metallopeptidase inhibitor 2)
- TSR3 (TSR3 ribosome maturation factor)
- TWF2 (twinfilin actin binding protein 2)
- USP14 (ubiquitin specific peptidase 14)
- ZNF586 (zinc finger protein 586)
